Organism: Homo sapiens
Source: Enrichr library L1000 Kinase and GPCR Perturbations
Set type: genes differentially expressed after knockdown, knockout, mutation or overexpression of the named gene
Resource: https://clue.io/

Up-regulated or higher (300):
CD209, OSGIN2, RPL9, BRD3, ZNF282, SAA3P, ATR, RIF1, CEBPE, C13ORF41, GFM1, PRKCD, SSTR5, SLC6A5, EXOSC4, DKFZP434A062, ZFPL1, ID4, LEPR, CTNNA1, CCT8L2, P2RY1, PPY2P, ELL, FOXD3,
LCMT1, P2RX2, ZFHX2, LINC00837, OR2J2, YIPF4, RMND5B, FFAR3, H2BC11, FCN2, ADAMTS12, MISP, DDX49, RPL7, H2BC12L, SCN11A, ADGRD2, ROS1, MGAT3, CABP2, RER1, KIAA0319, MAGEB3, GNAT1, ZCCHC4,
NEU2, NUP93, BCLAF1, VSTM4, BZW2, HEXA-AS1, RBMXL2, GPR68, KCND3, ADAMTS7, CCDC85B, RACK1, DNAJC6, ZNF226, ANO2, CSRP1, WRNIP1, SLC7A10, PRPS1L1, ZNF484, NOP16, GNG13, GNAI1, TACR2, KRT83,
PIN1P1, NECTIN2, MRPL34, ZFAND6, SOX14, SPAM1, IBTK, CCPG1, TRIM48, HCG26, DDA1, FZD7, EFCAB6, ITGB1BP1, PRKACA, PPP4R4, AMACR, AATF, S1PR2, BBS10, NRG1, NMUR1, ZBTB22, ADGRB1, ANGEL1,
EFNB1, EXOSC9, MOGAT2, NDUFA5, PRPF6, SMIM8, APOF, FAM106A, RGS7, TMEM238L, FBXW10B, SYT12, NR5A1, POLD2, LOC646934, MCOLN1, TOP3A, CBFB, BCL2L2, OR7C1, CRYZ, LAMC3, SMPDL3B, RPLP0, OAZ1,
OTOF, CPLX2, MRPL2, MANEA, CDKAL1, SCN2B, MASP2, LINS1, TIMM44, IFI44L, ERCC2, CEBPD, BCAT1, KCNC3, ST8SIA3, RFXAP, CLCN4, REG1CP, GABRB2, LZTS1, POLR2A, MGAT4B, NUP188, SLC35B1, SLC4A5,
LLPH, NOS1, PRUNE1, TRMT9B, PTMS, KLRF1, SAMHD1, CCDC88C, TRDV3, PCDHA10, POU6F2, MAP3K13, ZBTB7C, SAMD9, SLC24A1, LOC100294145, AKAP3, PSORS1C1, ST8SIA4, SDHAF1, RABGGTB, EIF4H, FLJ11710, HUNK, YWHAZ,
E2F2, HSP90B1, COQ3, FASTKD5, PLA2G5, QPCTL, TRPM3, KCNC2, ART3, CLEC4M, MORN1, TUFT1, IQSEC2, SMIM2, CC2D2B, UNC93A, KLHL4, DRD3, PDHX, SLC25A14, NTN3, EFNA3, LYVE1, PDSS2, PDPK1,
GJA5, SLC35C1, CNKSR2, FAM182A, H3C7, SIRT5, MRTFA, ATXN3, IVD, ATP6V1B1, ADORA1, CADM3, CNGB1, DLGAP1, PCDHA5, CTC1, RGS9, PAPPA2, SMAD2, TK2, ABCD1, SLC19A3, CYRIB, TNNI3K, GLRA2,
ZNF174, RSU1, SLC1A7, TXLNG, LINC02249, METTL5, REPS1, KCNK15, TCL6, VWA8, ZNF816, EFNA2, RFX1, ZNF480, MRPS11, R3HDM1, ADAMTS8, CNR1, CASP2, PMM1, MRPS10, OR5I1, CHUK, SLC12A1, KRT84,
KCNH1, DUX4L8, UGGT1, ZXDB, PITX3, SS18, UMOD, SLC9A3, EXOC5, FCGR2A, OTUD7B, STARD8, USP18, GLI2, RETREG1, NGB, BRF2, DNAJB4, CPVL, TTPAL, PLEKHA8P1, APOL3, ISOC1, TEF, PRDM10,
SPHK2, H1-5, RPL23AP53, ATP12A, CUL2, PLPPR4, NAT8B, KCNV1, RPL35A, VAC14, CDK17, SNAI1, RAB40B, CDC14A, CPA1, ZNF557, AAMDC, DCAF1, GLYAT, GFER, FRMPD4, HDAC11, OPA3, BAZ2B, EEF1E1

Down-regulated or lower (300):
OSGEPL1, EEF1G, PDK2, PARP8, CACNG4, PTPN1, NDUFS2, MTMR8, LGALS13, LYPLA2P1, KIR2DS5, VCL, NOC2L, AP3S2, STX17, CRYL1, CD46, BRD9, GRP, TRPC4AP, KATNB1, OGG1, INTS15, ARHGAP1, PTGER4,
FGFR1, APOBEC2, CUZD1, YTHDF3, PAOX, GIGYF2, GSDMD, CPLANE1, CDKN2D, JMJD7, BMP2K, ELL2, MAGEA11, TFR2, AK5, GPSM3, BICD2, CYP2C19, PIN1, FGF16, JMJD4, RNF220, PBRM1, UPK3A, SNX29,
ZBTB48, MAPK8IP3, APBA1, AKAP10, DFFB, HDAC4, ATRN, TAFAZZIN, YJU2, WRAP73, DCLK2, GRAP2, DCTN1, LRRC41, CNPY2, PRLH, IL5, HACD3, SPRING1, RRAGD, LIMS2, AP1S1, HOXD10, LPCAT3, RPS4X,
LOC100130331, KRT37, TMCC2, NAA15, DNAJC16, CDK3, GSN-AS1, OSBP2, MSL2, HTR1B, CALCR, RNF40, BPTF, EIF4EBP2, CA5BP1, BACE1, CLDN11, KIR3DL1, ICMT, KIR2DS2, MOBP, GPC1, ITGA3, TRBV10-2, SNX19,
LSR, UBE4A, HNRNPA3, HTR1F, PHF11, SLC22A8, NCKIPSD, HRH2, JAK1, EIF5, WIPF2, UBR4, AR, F12, SIPA1, ASAP2, STYK1, TES, NMT1, TXNL4A, P3H4, DOP1B, COPG1, PROZ, INE1,
HTR1D, FAM90A1, GATA1, POU6F1, RPRD2, S100A4, CEP350, SYDE1, CEP250, ABCF3, FTSJ1, MTHFR, XPNPEP1, VPS28, APOBEC3C, RBM5, LRP1B, JPT2, C8G, CBX2, PHLDB1, KCND1, DNAJB5, DMWD, TSSC4,
HIPK1, CTSZ, LOC100505650, GUCA2B, WSCD2, HCFC1, MED16, FAM131B, RFPL2, FTCD, DGKQ, ZNF747, STEEP1, TMCO1, ITGA5, ZFHX3, XPA, SMARCD1, ODC1, DEDD, TGIF2, FOXH1, PDCL, EIF2B1, GPR45,
POLRMT, SPEF1, CIITA, HAPLN2, EDDM3A, TWF2, PINK1, SEMA6A, NFKB2, CHST15, TADA3, KIAA1654, MAN2A2, CRY2, MPI, SFSWAP, SH3BGRL3, GRIN2A, RBFOX2, NFKB1, PRKAG2, NCR1, MIIP, RUFY3, CRYGB,
TOP3B, PAFAH1B1, PACS2, TMEM151B, ZNF609, ATXN3L, NR6A1, DEFB126, KLRA1P, OAZ2, IRF4, TJP1, GPR87, TTC23, TREM2, HERC3, BTD, OTUB1, ZBTB17, FANCA, MBOAT7, PIGZ, LOC92249, CEP70, NUP210,
MAP3K14, RNF10, MAST2, PCDHA2, SMYD5, EIF2B2, FCMR, SIRT4, GGH, RALGDS, CALR, TRPA1, AQP8, PYHIN1, CACNG5, RUFY2, LZTR1, NFATC1, MMP24, TRPM6, TRAPPC8, TRIM26, TM6SF1, GABRQ, PIGH,
FGF23, SMIM14, SLCO2B1, RASA2, E2F4, GJB4, GJB1, INTS5, ATG4B, CCDC30, PRPF4, ENDOU, STAMBP, CCDC87, SPMAP2, GAB1, RPL32, ATOSB, MLN, COPZ1, IRGC, AKT3, PRR7, PACC1, USP48,
PAX7, GLP1R, NIPSNAP3B, SPOUT1, SCAF4, HMGA2, PIAS4, ZNF207, KIAA0485, SAFB, ME3, LRRC14, TMEM123, LOC100507164, KIF15, LBH, DNM2, LYPLA1, MAGED1, ISCA1, UTS2, OMD, PCNA, TTPA, CEP41

Gene list: OPN3 knockdown 96h MCF7
